Organism: Homo sapiens
Source: Enrichr library RummaGEO DrugPerturbations 2025
Set type: genes differentially expressed after treatment with a drug or compound
Resource: https://rummageo.com/

Up-regulated or higher (236):
PM20D1 FBXO27 CTNNBIP1 TP53RK EOLA1 ZNF91 GK MTFR2 EDIL3 RGPD1 SLIT2 ZNF85 TPD52 AFTPH ITGA1 DOK3 CEP104 ZNF429 RNF38 RASGRF2 UBE4B CREB5 NXT2 PXDN SLC39A7
GDF15 ACAA2 INPP5F PLEKHH2 SLC35A2 PCDHA10 ZNF625 ZNF808 SGCZ CASP3 SNAPC4 EPM2AIP1 CSTF2 DIAPH3 MORF4L2 PSME3IP1 ZNF730 FAM209A BRINP3 TMEFF2 PIK3C3 SAMD9 IP6K2 AGO2 GEMIN8
MAP3K14 NRP1 ZNF212 ZNF595 EPCAM KDM4C IFIH1 HCCS PLEKHS1 CTNNA1 RMDN2 CASP8 WASHC2A TRIM38 CEP43 MBNL2 TAF4B MTRF1L CAMK2A CFAP20DC ZNF43 DYM CREBRF MLH1 ADGRB1
WDR76 RNMT ZNF700 FBXO3 RAP1GDS1 TFCP2L1 CENPQ RBP7 ZNF275 STXBP2 MPZ SH3GL2 NPC1 ARMC1 HEXB TTC1 DCAF13 NBR1 BEX2 ZIK1 LITAF SS18 KLHL24 MTM1 RAP1GAP2
ATOSA NRG4 PICALM PTER SERINC1 SLC12A6 GREB1L LYN PIGG PABPC4L MEIS3 CLPX MPZL2 DDX46 TFRC ZNF93 SLC36A1 GMIP RAI1 ARHGEF5 PIK3CG CELSR3 PIGA PTCD2 TRNT1
HAUS1 CDK11B NR3C1 STOM CLINT1 CHRAC1 USP37 DUSP8 KIAA1614 SLC25A12 LRRC34 ADNP2 EPG5 DMXL2 ZNF888 ZNF493 RNF128 GCA PRR11 MAGED4 SLC7A6 MMADHC SHTN1 CHMP1B CNTRL
MYEF2 TANC2 TEX15 CDK7 GPD2 SLC39A6 PSMD2 C1orf232 HID1 SPTBN4 CASZ1 ZNF726 ATP6V1H DDHD2 NFKBIZ ATP6V1C1 COL12A1 PKIB FANCB ZNF878 BOD1L1 TPGS2 ACADM CHP2 DCAF16
SPCS2 TAF11 CTSA VAV2 OR7D4 DPYSL4 CCDC186 SUPT20H ZNF83 HSD17B12 TOM1L1 BAZ2B RAB12 NDRG3 BLTP2 ZNF66 ABCB1 RHPN1 PFDN1 TNFSF18 ZNF701 ELOVL5 RIPK2 TNIK PNPLA4
ZNF433 FZD6 RAPH1 NEDD4L IFNGR1 CDK12 GGH ZDHHC9 HERC5 MYH14 CA7 BRD10 PRPS2 MACROH2A1 ID4 TFDP2 VAMP7 FAM111B MFSD6 STX7 PKP4 TBC1D23 CTTNBP2NL CDKL5 ZNF671
EYA4 EFR3A PLCH2 COPS5 MAPRE2 TMEM33 FKBP5 ZNF813 MTMR1 CDH12 HSPA14

Down-regulated or lower (686):
CERK, TLCD3A, CHEK2, DDX24, RBFOX2, TWIST2, KIF13B, CENPV, ZNF219, FOXB1, NUP85, LLGL1, FOLH1, ZZEF1, ATP5MC2, HNRNPA1, POLDIP3, PPP1R12C, SLC25A1, RIPPLY2, SLC39A1, CTDNEP1, PPM1F, MYO10, FOXG1,
EPN2, SGSM2, EIF2B1, PHF23, CSNK1E, IDH2, BACC1, CBX6, GALP, SLC35D2, DERL2, PEMT, ANAPC5, SNRPF, SOX11, CHURC1, ATF4, ERH, ING1, TOX3, ZFX, C2CD2, SMC1A, SLC47A1, GRB10,
PGLS, AURKB, ZNF880, B3GALT6, SCIN, RPS8, ZNF286A, APEX1, SCARA3, XBP1, ERG28, BTBD6, CLMN, HOXC12, DCTN2, TXN2, HPS4, GSTZ1, CRK, VPS53, PBK, TRIOBP, GARS1, MYOM2, RPS4X,
FOXO3B, STUM, NFS1, MARS1, YWHAE, SLC7A5, PPY, PSMC1, TENM4, GATA4, ZNF596, NXN, HMGB2, PSPH, RTL6, CD99, BMP1, C14orf119, RPS26, UBE2I, SNRPD3, TPT1, EIF4A1, SFPQ, PGM1,
TRIM35, CYP2J2, CLBA1, MANEAL, YY1, HSPA2, MTHFD1L, TRIM9, LPCAT3, SMARCD1, FGF13, ABHD4, RBM23, ZNF503, TTYH2, ATPAF1, CEP85, CDPF1, FAM216A, PITPNM2, MAP2K4, EPHA10, IVD, DAZAP2, RYR1,
MED9, SLC7A2, CINP, EIF2S3, MYL6B, RPS6KL1, GLRX5, ABCA3, HIRA, MSRB2, LRRC8D, SHISA2, CDC42BPB, DLGAP3, CBX5, PPP2R2A, TNKS, ABCB9, UNC5D, MFHAS1, PSMA7, C1QBP, SLC38A1, RBBP7, SULT1A1,
CARS1, ESCO2, COQ6, CNOT7, GPHN, DHRS4L2, MAPK1, RPL41, CNOT12, CTC1, ZC3H7B, OXCT1, HOXC11, ERI1, SACK1H, SMYD4, PAFAH1B1, LPCAT1, SUPT16H, TRAPPC1, ALDH2, SARAF, CTNNA3, SPATA18, TRIAP1,
TDP1, KCNQ2, KIF26B, GSTK1, POLR3H, FXYD6-FXYD2, SCO1, CNIH3, OXA1L, EEF1A1, KCTD2, MED14, PTGER2, AFF2, ZNF354C, MRPL40, DGCR6L, ALDH5A1, DOCK5, VIM, GAPDH, HOXC13, LKAAEAR1, CLU, PDXP,
KCNJ8, WARS1, SLC16A9, SIAE, MOAP1, EIF3L, MAF, FSTL1, ZC3H14, ACO2, NCOR1, L3MBTL2, ADM2, CNTN4, ENTPD4, NEK9, CS, TRIM16, SLC6A9, SLC43A2, PKIA, SH2D2A, CRKL, TRIB1, RPL26,
NHSL1, PXMP2, NEFL, HOXB6, SREBF2, RPL3, HOXA5, HMGN2, DHX33, KMT5A, XPOT, CKS1B, ALDH6A1, TIMP3, RNF41, SLC25A6, SENP3, DDX23, AK4, CEP170B, RND2, CALCB, SLC25A11, TIMELESS, GALNT14,
NIPSNAP1, RNF34, FBXL7, LDHA, SMOC1, CLMP, PLD6, HOXA10, MTG2, CERS1, EPHA4, ZBTB47, TMTC2, PCSK6, PIP4K2B, SLC7A11, ZNF395, TM7SF3, PMEPA1, SORBS3, CAMKK2, MDP1, GID4, BID, NT5M,
CAMKK1, HHIP, UBE3B, NCOA3, GTPBP6, FDFT1, PIM2, ELP5, CELSR1, RAB15, NACA, APOBEC3C, YARS1, PLSCR3, FXR2, SHANK3, ZNF551, ELAC2, TECPR2, ZSWIM7, DGCR2, UNC119B, MED31, MSI1, NOPCHAP1,
SUMF2, TBC1D16, SDC2, MCRS1, R3HDM2, KHDRBS3, GPBP1L1, PRKD1, EXTL3, CCAR2, BACE1, FAM20C, SESN2, ADAR, PSAT1, USP46, P3H3, MIS12, UBE2L3, ZFP92, OLFML2B, ASNS, RPL11, COXFA4, EBF2,
CRELD2, RPL22L1, RHNO1, SAT2, COL23A1, IBA57, PYGL, CARS2, PCK2, SDSL, FLAD1, ST3GAL1, TTLL12, RACGAP1, PRPSAP2, PYM1, NLRP4, THSD7B, ANKFY1, TRPV1, PINX1, MYBBP1A, ALDH3A2, STON2, ATP6V1E1,
AARS1, FCF1, TCEA2, MRGBP, PNMA2, TENM3, TNFRSF10B, TUSC3, KANSL2, ZNF839, GID8, COL3A1, BTBD7, DYNLT2B, HECTD1, COL13A1, ARHGEF10, MMP16, GABARAP, ATXN7L3B, ANAPC16, XRCC6, WDR73, ATP5F1B, RPL5,
CHMP7, TFCP2, SLC39A14, MYD88, ULBP1, MAP4K1, EFNB1, ITGAE, PEBP1, RPL6, MXRA7, MYO1E, PDE3A, NDNF, SPARC, STX8, FOXA1, RAB34, UBE2G1, HOXC4, NWD2, TARS2, PITPNA, GGPS1, ITGA9,
LY6G6F, CDCA4, STING1, DDTL, GATC, RANGRF, IFI16, CCND2, COPS3, SHPK, RUNX1T1, TNFRSF10D, GLUL, INKA2, SPAG7, KCTD17, MARVELD1, PRKAG1, ADAMTS17, MAPK4, FAM174B, GEMIN4, PCM1, HOXB5, TMEM106C,
DGLUCY, ADIPOR2, GLS2, MED11, POMGNT1, REEP4, NEFM, ST13, TSTD1, NALCN, LOX, BMP2, CYB5D1, PRKAB1, STRADA, ENPEP, DLST, BNIP3L, DDR2, FHIP2B, NDRG1, CXCR4, USP18, SHMT1, FKBP10,
CRYL1, SLC7A1, TTC28, FLRT3, ZNF410, GADD45A, MTHFD1, FAM120C, GAS1, YWHAH, SPON1, FLII, EBF4, LRRC41, PHGDH, ULK2, SMG6, RBM8A, IARS1, DCAKD, MRPL24, ZNF141, NCBP3, IDH3G, LONRF1,
HSPA8, EIF4ENIF1, PFAS, SALL2, CDH19, ARMCX2, CDH15, CDK16, ADAMTS5, MTHFD2, TRMT2A, ZNF287, PDGFRL, TYMS, ENPP2, QDPR, PTMS, UBQLN4, YBX3, RANGAP1, IFT43, MRM3, PDZRN3, DPYSL2, STC1,
HAUS4, SLC25A37, ASIC1, ACYP1, ABR, TSPO, NDUFA6, TXLNA, BCL7A, TOP3A, PDCD11, ENO3, LYPLA2, PITPNB, XPO7, NOP2, FYN, NECAP1, AGPAT5, RPL4, SARS1, TSC22D3, TMEM163, TRAF3, STMN3,
NME4, TMSB4X, NDUFB1, RPLP0, PIEZO1, AREL1, TMBIM6, SULT4A1, METAP1, PFKP, TNFRSF10A, ARHGEF25, UNC13A, ACADVL, ASAH1, NF2, MGST1, B4GALT5, CSPG5, PCDH17, GLOD4, BCAT1, RABEP1, CABIN1, POLR1A,
MAGED1, FAM234B, ACADS, SIPA1L1, MLEC, PHF5A, OVCA2, TSR1, PBX2, FBXW8, NXPH4, CDH11, B9D1, FKBP11, TMEM179, CPHXL2, NDEL1, PA2G4, DYNLL1, COL6A1, USP25, PTPRZ1, CNPY2, BACE2, HSD17B3,
ZFYVE21, FOXRED2, DLC1, MYH10, PSMD5, MTUS1, XKR5, RNF167, DCAF5, DLX1, NKX3-1, TTC19, SYNGR1, MAGOHB, SLC12A7, HOXA6, MIURF, PTCHD1, CHD8, EIF5AL1, KREMEN1, MPRIP, SNAP25, FRAS1, NDUFS2,
PDLIM2, CZIB, PPP1R3B, EIF4E1B, RPL36AL, ZNF850, LAMB1, KRT8, OTX2, UBE2C, PSMB5, TTLL10, INTS10, UCP2, SMCR8, GSTP1, ESYT1, SLC6A8, SNRPE, NUP50, TMED10, POLE, NTMT2, COPS7A, ATP6V1B2,
RAMP2, CHD3, RRP7A, SART3, PRKAR1B, TMEM256, INPP5B, PCYOX1L, RPL36A, SPECC1L, DCAF8, RIN3, NTN1, MPDU1, HOXB9, NUP88, EIF4B, RAN, TOM1L2, ATXN10, PELP1, R3HCC1, FOXM1, MINK1, DHDDS,
NPTXR, SLC25A3, GALC, PCCB, CTSB, ACSM3, SLC38A8, VTA1, ATP5MJ, DRG2, FLRT2, ALKBH5, COL2A1, MTCL2, CCDC25, SDHC, GRM8, XRCC3, DDN, RTN4R, POLR2A, PFN2, POLR3D, ELP3, PRPF8,
RPS19, PACC1, SFRP1, CPNE7, PGGHG, CCNK, LEPROTL1, VAMP2, ZNRF3, CHST3, GAS6

Set: GSE158834 1 V 13 PALMITIC ACID HUMAN
Study: GSE158834
